Organism: Homo sapiens
Source: Enrichr library LINCS L1000 Chem Pert
Set type: genes differentially expressed after treatment with a drug or compound
Resource: https://clue.io/

Up-regulated or higher (133):
HNF4A, MAP3K3, ZSWIM1, PPARD, BTF3, OSM, IGSF9B, PSTPIP2, DHRS9, LINC00115, SERPINA6, KLHL22, ETV5, ARID4B, CREBBP, ADCY9, ITGA2, ATOSB, CD81, BNC2, CLCNKB, SLC35A1, ETV1, CRB1, CLDN11,
DNAJA2, CCND2, CD40, GNG5, NPEPL1, ZSCAN18, NPC1, CAB39, TRAPPC6A, ST3GAL6, FFAR2, IFNA2, HLA-DRA, PMP22, COPZ2, NFX1, ZSCAN5A, NIT1, ABHD2, ISL1, RAP2A, QTGAL, PMPCA, FAM234B, MRM1,
CDC42BPA, NEMP1, NPBWR2, NOX4, BMAL1, ANKRD12, ZSCAN2, DRD1, MLLT10, OTOF, CLN3, CEP135, FZD1, AMELY, APMAP, LOC644450, GPR161, ABCC6, NOTCH1, G6PC2, CUL9, VAT1, SMAD3, IGFBP1, MNAT1,
PNLIPRP2, BRAP, TSKU, CD47, CHRD, BEND5, PRDX3, EPCIP, AGR2, COPS8, CORIN, SHTN1, GNAS, LARP1, FXYD2, PAN2, PMVK, PUM2, CD44, ACAA2, ATP6V1C1, CDC14B, ITGB3, TMEM97, TENT4A,
NOX5, ZWILCH, NR2F6, MCOLN1, FBXO11, DNAH17, ATP5MJ, MIS18A, NUDT7, RARB, BAZ2A, VARS1, RPA1, WIPF2, GNL2, CCL22, ENPP1, MBNL2, ATP7A, ADAM22, ANK1, GRM8, BCL2L1, CALU, ELSPBP1,
IGF1R, EYA2, CREBZF, COPZ1, TMEM230, EVL, UBE2L6, RRP12

Down-regulated or lower (63):
- AAK1 (AP2 associated kinase 1)
- ACADL (acyl-CoA dehydrogenase long chain)
- AGXT (alanine--glyoxylate aminotransferase)
- ALDH9A1 (aldehyde dehydrogenase 9 family member A1)
- ALDOA (aldolase, fructose-bisphosphate A)
- AMIGO2 (adhesion molecule with Ig like domain 2)
- AMMECR1 (AMMECR nuclear protein 1)
- APRT (adenine phosphoribosyltransferase)
- ARID4B (AT-rich interaction domain 4B)
- ARL6IP1 (ARL6 interacting reticulophagy regulator 1)
- ATXN1 (ataxin 1)
- BHMT2 (betaine--homocysteine S-methyltransferase 2)
- CAPN6 (calpain 6)
- CD55 (CD55 molecule (Cromer blood group))
- CDC27 (cell division cycle 27)
- CEP76 (centrosomal protein 76)
- CLEC1B (C-type lectin domain family 1 member B)
- CMPK1 (cytidine/uridine monophosphate kinase 1)
- CNMD (chondromodulin)
- DNAH3 (dynein axonemal heavy chain 3)
- DNAI2 (dynein axonemal intermediate chain 2)
- DNTTIP2 (deoxynucleotidyltransferase terminal interacting protein 2)
- DTNA (dystrobrevin alpha)
- DYRK1B (dual specificity tyrosine phosphorylation regulated kinase 1B)
- EID1 (EP300 interacting inhibitor of differentiation 1)
- EIF4B (eukaryotic translation initiation factor 4B)
- EVA1B (eva-1 homolog B)
- FAM50A (family with sequence similarity 50 member A)
- FOXC2 (forkhead box C2)
- GTF3C2 (general transcription factor IIIC subunit 2)
- GZMH (granzyme H)
- HAVCR1 (hepatitis A virus cellular receptor 1)
- HCG4B (HLA complex group 4B)
- HEMK1 (HemK methyltransferase 1, mitochondrial release factors N(5)-glutamine)
- HNRNPH2 (heterogeneous nuclear ribonucleoprotein H2)
- IGF1R (insulin like growth factor 1 receptor)
- IL27RA (interleukin 27 receptor subunit alpha)
- IL6ST (interleukin 6 cytokine family signal transducer)
- IPO7 (importin 7)
- ITCH (itchy E3 ubiquitin protein ligase)
- MFNG (MFNG O-fucosylpeptide 3-beta-N-acetylglucosaminyltransferase)
- NALF2 (NALCN channel auxiliary factor 2)
- NEUROG3 (neurogenin 3)
- NRXN2 (neurexin 2)
- NUS1P3 (NUS1 pseudogene 3)
- PLEKHH3 (pleckstrin homology, MyTH4 and FERM domain containing H3)
- PLXDC1 (plexin domain containing 1)
- PLXNA1 (plexin A1)
- POLR1HASP (POLR1H antisense, pseudogene)
- PPIG (peptidylprolyl isomerase G)
- PPP2R5D (protein phosphatase 2 regulatory subunit B'delta)
- PRKAR1A (protein kinase cAMP-dependent type I regulatory subunit alpha)
- PTPRO (protein tyrosine phosphatase receptor type O)
- RECK (reversion inducing cysteine rich protein with kazal motifs)
- RPL18 (ribosomal protein L18)
- SMYD3 (SET and MYND domain containing 3)
- TACC2 (transforming acidic coiled-coil containing protein 2)
- TALDO1 (transaldolase 1)
- TANC2 (tetratricopeptide repeat, ankyrin repeat and coiled-coil containing 2)
- TEP1 (telomerase associated protein 1)
- TNFAIP8 (TNF alpha induced protein 8)
- VCAM1 (vascular cell adhesion molecule 1)
- ZNF839 (zinc finger protein 839)

Set: CPC015 SKB 24H-lobendazole-10.0
